Silenced gene: NAXD
Species: Homo sapiens
Database: CM4AI KOLF21J CRISPRi Gene Perturbation Atlas, Harmonizome

Up-regulated genes (218):
ABCA8, ACSM1, ADAMTS4, ADK, AGAP2, AGRN, ALDOA, ALG6, ANKRD9, ARHGEF15, ARL13A, ART1, ARX, ASB15, ASB4, ASPH, ATL3, AVPR2, B4GALNT1, C12orf56, C1QTNF2, C2CD4D, C9, CAPS, CATIP,
CBLL1, CCDC198, CCKBR, CD300LF, CFAP107, CIMIP2C, CLEC6A, CNTN6, COL22A1, COL6A5, CPSF4L, CRNKL1, CRYGB, CSAG3, CST7, CTSA, CTXN2, CXCR6, CYP2A6, CYP3A4, CYP4A11, CYSLTR1, DAPP1, DAZL, DBX2,
DCAF11, DEFB1, DEFB108B, DENND2A, DISP1, DOCK7, DPCD, DPH5, DQX1, DRGX, EHD2, EPPIN, EWSR1, EXOC2, F2RL3, FAM221B, FICD, FMR1NB, FRG2C, FXN, FYN, GABRR1, GBP4, GDF6, GJC2,
GLT6D1, GOLGA6D, GPER1, GPR12, GPR26, GPR62, GPR75, HBM, HMX3, HTR1B, IGFL3, IGFN1, IL36R, INO80, ITGA10, KCNE2, KCNF1, KCNN4, KLF17, KLK2, KRTAP5-2, LAMB4, LCN1, LGALS4, LHX2,
LITAFD, LMX1B, LOXL4, LRRC10B, LRRC31, LSS, LTA4H, LY6H, MAP1LC3C, MARCOL, MATN4, MBD1, MEAK7, METTL4, MGP, MOBP, MOS, MPPED1, MSC, MT3, MUC20, MYL10, NFKBID, NKX6-1, NPFFR1,
NPR3, NT5C1A, NUDT3, OAS3, OAZ3, OPRM1, OR2L8, OR51F2, OR52H1, OR52K1, OR52N4, OR56A5, OR5A2, P3H1, PAGE4, PAPOLB, PAX9, PCDHA2, PCDHGA3, PGLYRP3, PIK3C2A, PIK3CD, PKP1, PLAAT2, PLEKHD1,
POFUT4, POLB, PPP2R5D, PRF1, PROC, PRRX1, PSD, PSMB9, PTCRA, PTGIR, PTGS1, PTPRR, RAB41, RABGAP1L, RASGEF1C, RASSF6, REPS1, REV3L, RNF17, RNF222, ROPN1L, RTL9, S1PR1, SCGB1A1, SCML4,
SERPINA11, SIGLEC7, SIGLEC9, SLAMF1, SLC12A9, SLC38A11, SLC51B, SLC5A7, SLC9A3, SLX1A, SMDT1, SNTG1, SNX5, SPATS1, SPEF1, SPHKAP, SPI1, SPOCK2, SPRR2A, SPTSSA, SRARP, STC1, SYN3, TAGAP, TAS2R5,
TBXA2R, TCHH, TEX13C, TEX19, THG1L, TMEM176A, TSGA13, TSPAN8, TTC36, TUBGCP6, ULK4, USP40, VSIR, WFDC10A, WNT7B, ZBTB16, ZNF138, ZNF556
